Organism: Homo sapiens
Source: Enrichr library LINCS L1000 Chem Pert
Set type: genes differentially expressed after treatment with a drug or compound
Resource: https://clue.io/

Up-regulated or higher (55):
- NMT1 (N-myristoyltransferase 1)
- NPRL3 (NPR3 like, GATOR1 complex subunit)
- ANK1 (ankyrin 1)
- ADCK2 (aarF domain containing kinase 2)
- CLCNKB (chloride voltage-gated channel Kb)
- EIF5B (eukaryotic translation initiation factor 5B)
- CDKN1B (cyclin dependent kinase inhibitor 1B)
- RAB3GAP2 (RAB3 GTPase activating non-catalytic protein subunit 2)
- IL16 (interleukin 16)
- NR0B2 (nuclear receptor subfamily 0 group B member 2)
- ITGB4 (integrin subunit beta 4)
- CDC14B (cell division cycle 14B)
- GAPDH (glyceraldehyde-3-phosphate dehydrogenase)
- CLN5 (CLN5 lysosomal BMP synthase)
- MFNG (MFNG O-fucosylpeptide 3-beta-N-acetylglucosaminyltransferase)
- DAP (death associated protein)
- CAPN10 (calpain 10)
- GABRA6 (gamma-aminobutyric acid type A receptor subunit alpha6)
- KLHL35 (kelch like family member 35)
- APMAP (adipocyte plasma membrane associated protein)
- CD93 (CD93 molecule)
- CAP2 (cyclase associated actin cytoskeleton regulatory protein 2)
- NR3C1 (nuclear receptor subfamily 3 group C member 1)
- HLA-DRA (major histocompatibility complex, class II, DR alpha)
- C6orf62 (chromosome 6 open reading frame 62)
- GTF2E2 (general transcription factor IIE subunit 2)
- HUS1 (HUS1 checkpoint clamp component)
- CD24 (CD24 molecule)
- AK2 (adenylate kinase 2)
- CDK1 (cyclin dependent kinase 1)
- NRCAM (neuronal cell adhesion molecule)
- SPP1 (secreted phosphoprotein 1)
- IFT74 (intraflagellar transport 74)
- CRB1 (crumbs cell polarity complex component 1)
- KLRD1 (killer cell lectin like receptor D1)
- TBC1D1 (TBC1 domain family member 1)
- ARMC1 (armadillo repeat containing 1)
- KRT38 (keratin 38)
- ITIH4 (inter-alpha-trypsin inhibitor heavy chain 4)
- ASPN (asporin)
- NR0B1 (nuclear receptor subfamily 0 group B member 1)
- KCNA10 (potassium voltage-gated channel subfamily A member 10)
- DDB2 (damage specific DNA binding protein 2)
- APOF (apolipoprotein F)
- NR4A3 (nuclear receptor subfamily 4 group A member 3)
- SOS2 (SOS Ras/Rho guanine nucleotide exchange factor 2)
- IMPG1 (interphotoreceptor matrix proteoglycan 1)
- MAPRE3 (microtubule associated protein RP/EB family member 3)
- CPNE6 (copine 6)
- ADRA1A (adrenoceptor alpha 1A)
- ETV2 (ETS variant transcription factor 2)
- SPR (sepiapterin reductase)
- HAB1
- ITCH (itchy E3 ubiquitin protein ligase)
- LSM14A (LSM14A mRNA processing body assembly factor)

Down-regulated or lower (26):
CAPRIN1 SOX11 EBP ADO FSHB ALOX5AP ATF7IP DDB1 NPBWR2 AKAP13 ADH5 AKT1 NUSAP1 SH3BP5 CDK7 ADM PTPN1 FOXG1 EPS8 SESN1 BHMT KIF14 CDKN2D LINC01565 HLA-DMA
NPEPL1

Gene list: CPC008 A375 6H-ncgc00184834-01-10.0
